MTF2 KD MOUSE GSE16364 CREEDSID GENE 1355
Mus musculus, Enrichr library TF Perturbations Followed by Expression

Study: GSE16364
Set type: genes differentially expressed after knockdown, knockout, mutation or overexpression of the named gene
Resource: http://www.ncbi.nlm.nih.gov/geo/

Up-regulated or higher (213):
Acadm, Actl6a, Ass1, Atp5f1b, Atp5pd, Atp5pf, Atp6v1a, Birc5, Bnip3, Cacybp, Ccnb1ip1, Ccne1, Cct6a, Cd9, Cdc5l, Cep55, Cggbp1, Chchd10, Chchd2, Cisd3, Cox4i1, Cox5a, Cox6a1, Cox6c, Cox7a2,
Cripto, Csrp2, Cyc1, Dars1, Dctpp1, Dhx16, Dkc1, Dnajc7, Dnmt3l, Dppa2, Dppa4, Dpy30, Ect2, Eed, Eef1b2, Eef1e1, Eif1, Eif2s2, Eif3k, Eif4a1, Eif4a2, Enah, Eras, Ero1a, Esrrb,
Etfb, Ezh2, Fam25a, Fblim1, Fbxo15, Fbxo5, Fgf4, Fig4, G3bp2, Gabarapl2, Gfpt2, Gpx4, Gsta4, Gstp1, Gtsf1l, H2ax, H2az2, Hat1, Hck, Hexb, Higd2a, Hsf2bp, Hspb1, Hspe1, Ifitm1,
Ifitm2, Impdh2, Rif1, Ivns1abp, Jade1, Jam2, Jarid2, Kat6b, Kdm1a, Kdm5b, Klf10, Klf2, Klf4, Kpna2, L1td1, Lap3, Lgals3, Lrrc34, Manba, Mat2b, Mcl1, Mcm3, Mcm5, Mkrn1, Morc1,
Mreg, Mrpl39, Msh6, Mybl2, Nanog, Ndufb11, Ndufb5, Ndufb6, Ndufv1, Ndufv3, Nfkbia, Nphs1, Nr0b1, Nsun2, Ooep, Paics, Parp1, Pcna, Pdk1, Pfkp, Pou5f1, Ppp1cc, Prpf8, Psma6, Psmb4,
Psph, Ptma, Qdpr, Rad21, Rdm1, Rfc5, Rnf125, Rnf138, Rpa1, Rpl12, Rpl13, Rpl22, Rpl22l1, Rpl26, Rpl34, Rpl35a, Rpl36al, Rpl36a, Rpl39l, Rps11, Rps13, Rps24, Rps25, Rps27a, Rps29, RPS4XP3,
Rps7, Rrm2, Ruvbl2, Sall1, Samm50, Scpep1, Sdhb, Sdhc, Tdh, Senp3, Sephs2, Sf3b1, Sgk1, Spp1, Sirt1, Slc25a5, Slc29a1, Slc6a8, Snhg1, Snhg3, Snhg6, Snhg8, Snrpd2, Snx2, Snx5,
Socs3, Sod2, Sox2, Srsf7, Ssr2, Stmn1, Stmn2, Sugt1, Sun1, Suz12, Tcea1, Tcl1, Tet1, Tiparp, Tipin, Tmem64, Tomm5, Top2a, Trappc8, Tubb2b, Twf2, Uba2, Ubald2, Ube2a, Ubr5,
Ulk1, Upp1, Uqcrc1, Uqcrfs1, URAHP, Uri1, Wtap, Zcchc10, Zfp42, Zic3, Zmym1, Zwilch

Down-regulated or lower (327):
Abracl Acta1 Acta2 Actg1 Actn1 Actn4 Actr3 Adgrl2 ADSS Ahcy Ajuba Akap12 Amotl2 Anp32b Anxa1 Anxa3 Anxa5 Apela Arf1 Arhgdia Arid1a Arl4c Arpc5 Atic Atp1b3
Atp5mc3 Atp6v0c Atp6v0e B2m Basp1 Baz1a Bcam Bcar1 Bend3 Bex1 Bex3 Bex4 Bhlhe40 Cald1 Calm1 Canx Capn2 Capns1 Capzb Card10 Carhsp1 Carm1 Cbfb Ccn1 Ccn2
Ccng1 Cct7 Cd24a Cd81 Cdc20 Cdc42 Cdh1 Cdk2ap1 Cfl1 Chchd4 Cited2 Ckb Cks1b Cldn6 Cldn7 Clic1 Clic4 Clu Cnbp Cnih1 Cnn2 Cnn3 Crip2 Csrp1 Cstb
Ctnna1 Ctsl Cttn Cul4b Cul7 Dazap1 Ddb1 Ddit4 Ddx3x Dnmt3b Dpysl2 Dsp Dstn Dusp1 Dusp4 Dusp6 Eef2 Eif3b Eif4h Emb Enc1 F2r F2rl1 Fabp5 Fasn
Fat1 Fdps Fem1b Fkbp1a Fkbp9 Flna Flot2 Fos Gbp2 Gdi2 Gja1 Glrx Glud1 Gnai2 Gnai3 Gnb1 Gnb2 Gng3 Gng5 Gsto1 H19 Hdgf Hk2 Hmga2 Hmgb1
Hmgb3 Hmgcs1 Hmgn1 Hmgn5 Hnrnpu Hunk Id1 Ifitm3 Igf2bp1 Igfbp3 Ilk Inppl1 Irf1 Itga3 Itm2c Jund Kbtbd2 Kcmf1 Klhl13 Krt18 Krt19 Krt8 Laptm4a Laptm4b Ldha
Lefty1 Lgals1 Limd2 Lin28a Litaf Lmnb1 Lpar6 Lrrc59 Lsm3 Ltb Maged1 Map1lc3a Mapk3 Marcks Marcksl1 Mcm2 Mcts1 Mdk Mettl9 Msn Mtch1 Mtf2 Mthfd2 Myadm Myh10
Myh9 Myl12a Myl6 Myo1c Nap1l1 Nckap1 Nedd8 Nefl Niban2 Nnat Notch3 NR1I4 Nt5dc2 P4hb Pabpc4 Pawr Pcbp1 Pcbp2 Pcbp4 Pdia3 Pdpn Peg10 Perp Pfn1 Phgdh
Phlda1 Phlda3 Phldb2 Pim1 Pim2 Pip4p2 Pkm Plac8 Plin2 Plk2 Plp2 Pls3 Polr2m Pou3f1 Pphln1 Ppm1g Ppp1r18 Ppp2cb Ppp2r1a Prdx2 Prdx6 Prom1 Cap1 Prtg Psme1
Psme2 Ptms Ptp4a2 Ptprf Pxdn Pycr2 Rab18 Rab7 Rac1 Ranbp1 Rbbp7 Rbms1 Rbpms2 Rcn2 Reep5 Rhob Rnd3 Rnf128 Rnf44 Rpl38 Rpn1 Rps23 Rras2 Ruvbl1 S100a10
S100a11 S100a6 Sat1 Sec61a1 Selenow Septin11 Serpinh1 Sfmbt2 Sfn Sp5 Sh3bgrl Shb Shc1 Sinhcaf Slc16a3 Slc25a24 Slc25a4 Slc27a2 Slc2a1 Slc2a3 Sms Snrnp27 Snrpb Snrpg Snrpn
Snx17 Sparc Spcs1 Sptan1 Sqle Srsf9 Ssrp1 St14 Stt3b Suclg1 Suclg2 T Taf10 Tagln Tapbp Tax1bp3 Tbrg1 Tceal8 Tceal9 Tdg Tes Thbs1 Tjp1 Tkt Tmbim6
Tmem47 Tmem88 Tmsb10 Tmsb4x Tnfrsf12a Tpi1 Tpm1 Tpm4 Trh Trip6 Tspan3 Tuba1a Tubb6 Ube2e1 Ube2v1 Unc5b Usp39 Vcl Vcp Vim Wdr45b Wnk1 Ybx3 Ywhab Ywhah
Ywhaz Zyx
